Organism: Homo sapiens
Source: Enrichr library LINCS L1000 Chem Pert
Set type: genes differentially expressed after treatment with a drug or compound
Resource: https://clue.io/

Up-regulated or higher (68):
ZWINT BBC3 KAT8 REEP4 MPP3 PGGT1B BET1 MLEC BICD2 ZNF365 TAFAZZIN WSB2 CLOCK JMJD7 PRDM16 IKBKB PRDM2 CTNNA3 LSM14A KCND3 ITCH IPPK DNAH3 ATP6V0A2 AK2
SFRP1 EI24 PATJ HNRNPR PTPN21 BRD3OS DSN1 NPEPL1 ITGA4 AMPH PGAM1 ZNF407 HAVCR1 CHAC1 CUL9 AASS ANGPT2 EHBP1 MARS1 NCAPD2 CYP1A2 DTNA MCTP1 KPNB1 PSORS1C2
FGFR3 LAMP2 LHCGR PARD3 WASHC3 IL27RA PRDM10 CSF2RA RPA1 ABI2 NPHP4 AGPAT5 COPZ1 WNT7A HMOX1 CYP2E1 NPR2 DNMT1

Down-regulated or lower (45):
- CCDC40 (coiled-coil domain 40 molecular ruler complex subunit)
- HLF (HLF transcription factor, PAR bZIP family member)
- ASH1L (ASH1 like histone lysine methyltransferase)
- GNL3L (G protein nucleolar 3 like)
- LYRM1 (LYR motif containing 1)
- CEP83 (centrosomal protein 83)
- WDR26 (WD repeat domain 26)
- DOCK6 (dedicator of cytokinesis 6)
- ARL6IP1 (ARL6 interacting reticulophagy regulator 1)
- CHRNG (cholinergic receptor nicotinic gamma subunit)
- BBS7 (Bardet-Biedl syndrome 7)
- ASGR2 (asialoglycoprotein receptor 2)
- UTP25 (UTP25 small subunit processome component)
- EDAR (ectodysplasin A receptor)
- GPATCH8 (G-patch domain containing 8)
- AP1M2 (adaptor related protein complex 1 subunit mu 2)
- IFNA2 (interferon alpha 2)
- AMPD2 (adenosine monophosphate deaminase 2)
- KRT8P12 (keratin 8 pseudogene 12)
- TLR4 (toll like receptor 4)
- CASKIN2 (CASK interacting protein 2)
- RAB27A (RAB27A, member RAS oncogene family)
- BRCA2 (BRCA2 DNA repair associated)
- ARNT2 (aryl hydrocarbon receptor nuclear translocator 2)
- NREP (neuronal regeneration related protein)
- BLNK (B cell linker)
- GAP43 (growth associated protein 43)
- EGR4 (early growth response 4)
- NR1H2 (nuclear receptor subfamily 1 group H member 2)
- HLTF (helicase like transcription factor)
- BCAN (brevican)
- F11R (F11 receptor)
- APOC4 (apolipoprotein C4)
- GRB10 (growth factor receptor bound protein 10)
- CCDC33 (coiled-coil domain containing 33)
- EP400 (E1A binding protein p400)
- LMO4 (LIM domain only 4)
- CNOT4 (CCR4-NOT transcription complex subunit 4)
- CACNB1 (calcium voltage-gated channel auxiliary subunit beta 1)
- CIB2 (calcium and integrin binding family member 2)
- C6orf62 (chromosome 6 open reading frame 62)
- SKP1 (S-phase kinase associated protein 1)
- GH1 (growth hormone 1)
- APEH (acylaminoacyl-peptide hydrolase)
- ATF7IP (activating transcription factor 7 interacting protein)

Gene list: CPC001 PC3 6H-estradiol valerate-10.0
